Lapatinib ditosylate_A498
Homo sapiens, Harmonizome dataset Tahoe Therapeutics Tahoe 100M Perturbation Atlas

Lapatinib ditosylate perturbation in A498 cell line (Tahoe Therapeutics)

Set type: drug perturbation
Association: gene-drug perturbation associations by differential expression of gene following drug perturbation
Measurement: gene expression by RNA-seq

Increased expression (100):
SERPINE1, SPTBN1, NAMPT, MYH9, ABTB2, SMAD3, ICAM1, HLA-B, FTH1, FNDC3B, EXT1, PLOD2, PABPC1, HIVEP2, DSCAM, SLC39A14, ASPH, APP, PALM2AKAP2, PTPRJ, NFATC2, NRIP1, LDHA, CTBP2, RPL26,
ARRDC3, TPT1, RND3, KYNU, IGFN1, TLE4, LAMC1, SEPTIN9, SHB, RPS8, GPRC5A, CD44, IFRD1, MBNL1, ATF3, DOCK5, CRIM1, POLR2A, MBNL2, JAK1, DDIT4, MT2A, P4HB, ANKRD33B, G0S2,
RNF213, RPL23, LHFPL2, PTK2, NAV2, NRP2, ABL2, PPP1R15A, PPP1R15B, PDLIM5, FMNL2, CRY1, FAT1, MLF1, RUNX1, LRRFIP1, AFF1, KLF6, PLEC, GAPDH, DHRS3, HNRNPA1, SOD2, ESYT2, NCKAP1,
SAMD4A, ELL2, ADAM17, MYO1E, AHCYL1, RPS12, LPP, FLNA, TNFRSF10B, RPS2, RPL13A, ZFAND3, PRKCG, TPM3, B2M, RFX3, MDM2, UBE2H, FAM13A, TUFT1, ANXA1, GALNT2, MSN, DENND2B, EEF2

Decreased expression (100):
VIM, CXCL8, FRMD4A, PLIN2, ZC3HAV1, RRBP1, GPC6, TMSB10, HSP90AA1, PKM, IGFBP3, AKR1B1, SPARC, CSF1, ABCA1, RAI14, CP, HSP90B1, DIAPH3, MAP1B, HSPB1, PTMA, FTL, ZCCHC7, HSPD1,
CBX3, HSPA5, PARP14, RIGI, SCFD2, GLS2, CDK6, CCT6A, CAVIN1, RPS6, IFIT2, TTC3, ANPEP, TPM4, SRRM2, CCT4, TUBA1B, CALD1, THOC2, IARS1, GNAS, LMAN1, PDIA3, ARHGAP29, CAV1,
TKT, UACA, CENPF, BLZF1, MAP4K4, DCBLD2, GOSR1, COL8A1, RHEX, SEPTIN7, DDX17, ATRX, PDIA6, TRAM1, UGGT2, FRMD5, ACLY, GARS1, CUX1, UBXN4, TPM1, DDX46, PTPRD, DLG1, NOLC1,
PRKDC, GART, ATM, P4HA2, HIPK2, POTEF, ACBD3, MORF4L2, EIF5B, IBTK, RPS6KA2, PDXDC1, HDLBP, DNAJC10, RPS24, ACTR2, UBAP2, OXR1, TAS2R14, IFI44L, CKAP4, DNAJC2, GRIN2B, FNDC3A, ARL4C
